Set: Cytoplasmic Fraction Nxf1 Lymphocytes GSE141158 1
Species: Mus musculus
Database: Enrichr library RNAseq Automatic GEO Signatures Mouse
Study: GSE141158
Set type: genes differentially expressed between conditions of a GEO RNA-seq study

Up-regulated or higher (250):
1700037C18Rik, 4921513I03Rik, A130051J06Rik, AA986860, Abcb1a, AC149090.1, Adam15, Adgrf5, Agfg2, Akap7, Akr1c13, Ankrd9, App, Arhgef10, Atg16l2, Bax, BC048403, Bola2, Bst2, Btnl7-ps, Cbx8, Cd200r4, Cdc42bpa, Cdca5, Cdh5,
Cdk2ap2, Cdo1, Cenpm, Cep89, Cldn34c1, Col11a2, Ctla4, Ctnna1, Cul9, Cxcl16, Cxcr5, Daxx, Cit, Dlc1, Dnd1, Dock6, Gpt, E030037K01Rik, Efhd2, Ehmt1, Ell2, Esr1, Evi2a, Fam151b, Fam161a,
Fam161b, Fanca, Fbxl15, Fbxo47, Fdx1, Fkbpl, Fli1, Furin, Fzd5, G530012D18Rik, Gfer, Ggcx, Gm10076, Gm10193, Gm10259, Gm10392, Gm10912, Gm12161, Gm12573, Gm13461, Gm13736, Gm15470, Gm15539, Gm15710, Gm16253,
Gm17067, Gm19680, Gm20768, Gm21854, Gm21972, Gm28530, Gm3362, Gm44075, Gm4767, Gm5134, Gm5148, Gm5913, Gm6565, Gm7061, Gm7331, Gm7367, Gm7890, Gm9797, Gm9830, Gnrh1, Grin3a, Grina, Gtf2h4, Gtpbp2, Gvin-ps4,
Gxylt2, H2-M3, H2-Q1, H2ac19, Hagh, Haspin, Hirip3, Homez, Hoxb4, Hspbap1, Hyal1, Hyls1, Ifi27, Ifi27l2a, Ifi30, Ifi35, Ifit2, Ifit3, Ifit3b, Il3ra, Inppl1, Insig2, Irf7, Jade3, Kcnh4,
Kcnip2, Kif2c, Kif4, Klf11, Lpin2, Lrp8, Lrrd1, Lsm10, Ly6c1, Ly6c2, Map3k11, Map6, Marchf3, Men1, Mical3, Mief2, Miso1, Mn1, Mrpl55, Mrps12, Ms4a4c, Ms4a7, Mterf1a, Mtx2, Mx1,
Myo19, Nbdy, Ncam1, Neb, Nfkbiz, Nim1k, Nphp4, Nrip3, Nsmce3, Nudt15, Oas1b, Oas2, Oas3, Ogfr, Pafah2, Pagr1b, Papss2, Paqr4, Pard6a, Pcdhga11, Pex6, Pgam1-ps2, Pllp, Polr1c, Ppargc1b,
Prss50, Ptger1, Ptpn3, Rab6b, Ramacl, Rbbp8, Rcor2, Rdh5, Repin1, Rev1, Rhbdf2, Rnaseh2c, RP23-325D10.3, Rps13-ps1, Rps27rt, Rrad, Sec61g, Sema4b, Serpina3g, Setbp1, Aig1, Sfrp2, Sh2d5, Sh3bgrl2, Slc38a6,
Slfn4, Smoc1, Smtnl2, Smyd1, Socs3, Sowahc, Stc2, Syn1, Tada2b, Tex10, Tfpt, Thnsl2, Tln2, Tlr2, Tmem151b, Tmem59, Trafd1, Trav14d-3-dv8, Trav7-1, Trbv16, Trdv2-1, Trim17, Trim36, Trim47, Trmt2a,
Ttc8, Ube2c, Ube2e1, Umps, Ung, Usp2, Vangl1, Vcpkmt, Xlr4a, Xrcc4, Zbtb32, Zfhx2, Zfp11, Zfp248, Zfp267, Zfp358, Zfp467, Zfp629, Zfp703, Zfp712, Zfp974, Zfp991, Zfp992, Zhx3, Zscan10

Down-regulated or lower (250):
1700001J11Rik, 3000002C10Rik, 4930562C15Rik, 5830454E08Rik, 6430548M08Rik, Abcg2, Acaa1b, Acadsb, Acot11, Acot2, Actr10, Adam11, Adissp, Ager, AK157302, Anxa5, Apbb1, Apol7c, Arhgap18, Ascc1, Atp6-ps, Atp6v1b2, Atrip, Bbof1, Brca2,
C2cd5, Ca15, Caskin2, Catsperd, Cbr1b, Ccdc18, Ccdc88a, Ccl24, Ccnyl1, Cd163, Cd40lg, Cd55b, Cdc42ep4, Cfap157, Chchd2l2, Chst10, Cmc4, Cmya5, Ccr4, Coro2b, Cpne4, Cracd, Crb3, Cstf3, D930048N14Rik,
Dcst1, Dennd2a, Dis3l2, Dnaaf1, Dnaaf8, Dnai7, Dock5, Dynlt1a, Edrf1, Ehbp1, Eid1, Elp4, Emid1, Emp1, Enpp5, Epas1, Erdr1x, Erlin1, Exoc4, Fam169b, Fbln1, Fbxl9, Fgd6, Fgr, Fmnl3,
Frmd6, Gal3st3, Gcnt2, Gdpd1, Ggh, Ghrl, GM10025, Gm10420, Gm10762, Gm11110, Gm12696, Gm13835, Gm14411, Gm15421, GM15440, Gm15501, Gm15542, Gm1818, GM20388, Gm20519, Gm28438, Gm29394, Gm371, Gm37981, Gm4149,
Gm42420, Gm44245, Gm4459, Gm5900, Gm5909, Gm6161, Gm6685, Gm7645, Gm8186, Gm8797, Gm9762, Gna12, Gnb4, Gpc1, Gpr141b, Gpr35, Gstm1, H1f4, Hoxa1, Hsd3b7, Id2, Ier3ip1, Igf1r, Igsf3, Ikbip,
IL1F9, Itgb3, Kctd12b, Klc3, Ldlr, Lpl, Lyn, Maoa, Matcap1, Mcc, Mef2b, Mest, Micu3, Mipol1, Mphosph6, Ms4a6c, mt-Atp8, Mtbp, Mtmr1, Mtmr11, Mtrnr2l7, Mylip, Myo1b, Ncan, Ndrg1,
Ndrg2, Nedd4l, Nek4, Nfatc2ip, Nfib, Nme7, Nt5dc1, Ntn4, Nup93, Nynrin, Nyx, Ocrl, Ocstamp, Padi2, Pde4dip, Pdhx, Pex19, Pgap2, Pigk, Pla2g4b, Plch2, Plod2, Plxnb1, Plxnd1, Pmel,
Polr2k, Prdx4, Psd3, Pten, Ptgfrn, Ptprj, Tns1, Pyroxd1, Qpctl, Rab3gap2, Rala, Ralgps1, Rapgefl1, Rchy1, Rffl, Rpl14-ps1, Rpl17-ps9, Rpl19-ps11, Rpl30-ps9, S100a11, Saa3, Scara5, Scd2, Scd4, Sec31b,
Sema4g, Septin4, Sesn1, Siglece, Sirt3, Slc14a1, Slc1a2, Slc22a23, Slc44a1, Slc52a3, Spaca1, Spaca7b, Spata6l, Spo11, Srgap3, Stx7, Syt11, Tacc2, Taf4, Taf4b, Tax1bp3, Tbc1d15, Tbc1d31, Tcf4, Thsd7a,
Tmem154, Tmem175, Tmem221, Tmie, Tmsb15b2, Tnfrsf14, Tnn, Trav7-4, Trbv19, Ttyh2, Tyrobp, Ube2e3, Vasn, Vps26a, Vwa7, Wasl, Wdfy1, Wls, Xylb, Zbtb42, Zdhhc24, Zfp1003, Zfp821, Zfp940, Zfp995
